# LJP006 LNCAP 3H-alvocidib-3.33

Organism: Homo sapiens
Source: Enrichr library LINCS L1000 Chem Pert
Set type: genes differentially expressed after treatment with a drug or compound
Resource: https://clue.io/

Up-regulated or higher (46):
- AGR2 (anterior gradient 2, protein disulphide isomerase family member)
- ALDH5A1 (aldehyde dehydrogenase 5 family member A1)
- ASPN (asporin)
- CFB (complement factor B)
- CHGB (chromogranin B)
- COCH (cochlin)
- COL9A3 (collagen type IX alpha 3 chain)
- CTSV (cathepsin V)
- CTTN (cortactin)
- CYFIP2 (cytoplasmic FMR1 interacting protein 2)
- DNAJC12 (DnaJ heat shock protein family (Hsp40) member C12)
- EIF2S3 (eukaryotic translation initiation factor 2 subunit gamma)
- EPCAM (epithelial cell adhesion molecule)
- FKBP1B (FKBP prolyl isomerase 1B)
- G0S2 (G0/G1 switch 2)
- GNB5 (G protein subunit beta 5)
- GPM6A (glycoprotein M6A)
- GRB14 (growth factor receptor bound protein 14)
- GRIA2 (glutamate ionotropic receptor AMPA type subunit 2)
- HOXC10 (homeobox C10)
- IFI6 (interferon alpha inducible protein 6)
- INA (internexin neuronal intermediate filament protein alpha)
- ISYNA1 (inositol-3-phosphate synthase 1)
- KRT18 (keratin 18)
- LTA4H (leukotriene A4 hydrolase)
- LTBP1 (latent transforming growth factor beta binding protein 1)
- LTBP3 (latent transforming growth factor beta binding protein 3)
- LYN (LYN proto-oncogene, Src family tyrosine kinase)
- MAN2B1 (mannosidase alpha class 2B member 1)
- MMP1 (matrix metallopeptidase 1)
- NMU (neuromedin U)
- NTS (neurotensin)
- PLAT (plasminogen activator, tissue type)
- PLBD1 (phospholipase B domain containing 1)
- PODXL (podocalyxin like)
- PRKAR2B (protein kinase cAMP-dependent type II regulatory subunit beta)
- RABAC1 (Rab acceptor 1)
- RBP1 (retinol binding protein 1)
- RUBCNL (rubicon like autophagy enhancer)
- SCG5 (secretogranin V)
- SEL1L3 (SEL1L family member 3)
- SERPINE2 (serpin family E member 2)
- SH3YL1 (SH3 and SYLF domain containing 1)
- SPP1 (secreted phosphoprotein 1)
- TFF1 (trefoil factor 1)
- TSPAN13 (tetraspanin 13)

Down-regulated or lower (155):
ABL1, ADH1B, ADM, ADO, ADRB2, AHR, ARID5B, ATF3, AURKA, BAG3, BAG5, BAMBI, BCL10, BCOR, BTG1, BTG2, CCNE2, CCNF, CCNG2, CDC25A, CDC42EP4, CDCA4, CDK5R1, CDK7, CDKN1B,
CDKN2AIP, CEBPB, CEBPD, CEBPG, CITED2, CSNK1D, CXCL14, DCN, DDIT3, DDIT4, DDX28, DEPP1, DNAJB1, DUSP1, DUSP5, EFNA1, EIF5, ETS2, FASTKD5, FBXO5, FEM1B, FEM1C, FOSL1, FOXA1, GADD45A,
GATA2, GDF15, GGNBP2, GLUL, GPRC5A, GSPT2, GTF2B, HERPUD1, HES1, HILPDA, HMOX1, HOPX, HSPA6, ID1, ID3, IER2, IER5, IFRD1, ISG20L2, JUNB, KDM2A, KLF10, KLF4, KLF9, KLHL21,
KLHL9, LCMT2, LOC388796, MAD2L1BP, MAFB, MAFF, MARCKS, MAT2A, MCL1, MED17, MIR22HG, MIS12, MSL2, MTF2, MYB, MYC, NEDD9, NET1, NFIL3, NFKBIA, NGDN, NRIP1, NUP62, NXT1, PER2,
PLAGL2, PLPP3, PMAIP1, PROM1, PRR15L, PTGER4, RBM15, RBM7, RHOB, RHOBTB3, RLF, RNF111, RNF139, RPP38, RRS1, SASH1, SERTAD2, SERTAD3, SGK1, SIAH1, SIK1, SLC19A2, SLC38A2, SLC7A11, SMAD7,
SMG8, SNAI2, SOX4, SPATA2, SPOCK1, SUV39H1, TBX3, TENT5A, TES, TFAP2A, TFAP2C, TGIF1, TICAM1, TIMM9, TIPARP, TLR4, TOB1, TOB2, TRIB3, TSC22D3, TUFT1, VCPKMT, WEE1, YRDC, ZBTB11,
ZCCHC2, ZFAND5, ZFP36L2, ZNF12, ZNF217
